Organism: Homo sapiens
Source: Harmonizome dataset NIBR DRUG-seq U2OS MoA Box Gene Expression Profiles
Set type: drug perturbation
Association: gene-drug perturbation associations by differential expression of gene following drug perturbation
Measurement: gene expression by RNA-seq

Increased expression (16):
RHOG, PPDPF, PFN1, IDH3G, TRIM56, RPL31, UBA1, TUBB, COPZ1, ADRM1, TRAPPC1, PGP, ATP6V1F, PTMS, PEF1, CDC20

Decreased expression (46):
- RPS17 (ribosomal protein S17)
- RPS12 (ribosomal protein S12)
- OXSR1 (oxidative stress responsive kinase 1)
- CIAPIN1 (cytokine induced apoptosis inhibitor 1)
- DDX19A (DEAD-box helicase 19A)
- MRPS23 (mitochondrial ribosomal protein S23)
- KIAA2013 (KIAA2013)
- JPT1 (Jupiter microtubule associated homolog 1)
- EXOSC1 (exosome component 1)
- GGA3 (golgi associated, gamma adaptin ear containing, ARF binding protein 3)
- KLHL7 (kelch like family member 7)
- RPL9 (ribosomal protein L9)
- ISCA2 (iron-sulfur cluster assembly 2)
- GRSF1 (G-rich RNA sequence binding factor 1)
- ERCC3 (ERCC excision repair 3, TFIIH core complex helicase subunit)
- STN1 (STN1 subunit of CST complex)
- RPL32 (ribosomal protein L32)
- RPL11 (ribosomal protein L11)
- ABT1 (activator of basal transcription 1)
- RBPJ (recombination signal binding protein for immunoglobulin kappa J region)
- STK32C (serine/threonine kinase 32C)
- SOAT2 (sterol O-acyltransferase 2)
- NBPF1 (NBPF member 1)
- KIF20B (kinesin family member 20B)
- CMSS1 (cms1 ribosomal small subunit homolog)
- RPS23 (ribosomal protein S23)
- ALPK2 (alpha kinase 2)
- HSD11B1L (hydroxysteroid 11-beta dehydrogenase 1 like)
- NCBP2 (nuclear cap binding protein subunit 2)
- ZFAND5 (zinc finger AN1-type containing 5)
- RPL30 (ribosomal protein L30)
- RPSA (ribosomal protein SA)
- TGFBI (transforming growth factor beta induced)
- MAGEA6 (MAGE family member A6)
- ERO1A (endoplasmic reticulum oxidoreductase 1 alpha)
- METTL23 (methyltransferase 23, arginine)
- TOR2A (torsin family 2 member A)
- RBP1 (retinol binding protein 1)
- SAC3D1 (SAC3 domain containing 1)
- ETF1 (eukaryotic translation termination factor 1)
- CAP1 (cyclase associated actin cytoskeleton regulatory protein 1)
- SCARB1 (scavenger receptor class B member 1)
- STX3 (syntaxin 3)
- CNN3 (calponin 3)
- CABIN1 (calcineurin binding protein 1)
- SLC25A3 (solute carrier family 25 member 3)

Gene list: BC-43-JW95_10uM
Dose=10uM, Phenylalanine (Novartis, 6140)
Link: https://pubchem.ncbi.nlm.nih.gov/compound/6140
